Organism: Homo sapiens
Source: Enrichr library LINCS L1000 Chem Pert Consensus Sigs
Set type: genes differentially expressed after treatment with a drug or compound
Resource: https://maayanlab.cloud/sigcom-lincs/#/Download

Up-regulated or higher (249):
ACKR3 ADD3 ADGRG6 ADH1C ADIRF AGTR1 AK4 AKR1B10 AKR1C1 AKR1C2 AKR1C3 AQP1 AQP3 ARHGAP29 ATG3 ATP10B BAD BAMBI BBOX1 BMP6 C4BPA C7 CALCRL CALD1 CALML4
CARHSP1 CASP1 CASP10 CAST CCL21 CCND2 CCNF CD40 CD86 CD93 CDKN1B CEP57 CFH CFI CHEK2 CLDN1 CLDN10 CLEC2B CLEC7A COMMD10 COMMD8 COMMD9 COX7B CPS1 CREB3L2
CRHBP CRIP1 CRYBG3 CTSS CXADR CXCL14 CXCL2 CYBA CYP2C9 CYP3A5 CYP4B1 DAPK1 DAXX DCTPP1 DDB2 DDX3Y DEFB1 DHRS9 DIO1 DMBT1 DNAJB4 DNASE1L3 DOCK4 DOK5 DPYSL3
DUOX2 E2F2 EIF1AY EIF5A ELF1 ESD ESRP1 ETS2 F2RL1 FABP1 FBXL12 FCGR2A FCGR2B FCGR2C FGFR3 FGFR4 GATM GIMAP6 GJA1 GNAI1 GPRC5B GPX2 GPX3 GRAMD1C GRB7
GSTM3 HACD3 HAL HERC5 HERC6 HEY1 HMGCS2 HMGN5 HOXD1 HSD17B2 HSPA1A HSPA6 HSPH1 ICAM2 ID1 IFI27 IFI44 IFI44L IFIT1 IFIT3 IFITM1 IFNGR1 IQCK ISG15 ITPRID2
JPT1 JUP KCTD12 KDM5D KRT13 KRT5 KYNU LAMP3 LAPTM4B LEPROT LONP2 LPAR6 LY86 LY96 LYPLA1 LYVE1 LZTFL1 MAF MAFB MAPK6 MARCKS MCAM MECOM METRN MGST2
MICB MLH1 MMP1 MMP3 MRPL18 MT1E MT1F MT1H MX1 MX2 NAT1 NDNF NOX1 NPY1R NR1I2 NR2F2 NR3C1 NSG1 NUP85 OAS1 OAS2 OLFM1 OLFM4 OXA1L PBLD
PCK1 PCNA PDCD4 PEG3 PELI1 PELI2 PERP PIPOX PIR PLA2G2A PLK1 PLS3 PLSCR4 PLXNC1 PPIF PPP2R3C PSMD10 PTPRD RAB21 RAI2 RARRES1 RBBP4 RELN RGS5 RNASE1
RNF128 RPS27L RPS4Y1 RSAD2 RTP4 SELENBP1 SELENOP SEMA6A SERPINA6 SERPINB5 SERPINF1 SGK1 SLC27A2 SLC38A2 SLPI SPAG16 SPAG6 SPINK1 SPINK4 SPON1 SQOR STOM TCIM TENT5A TFCP2L1
TFF1 TFPI THBD TIAM1 TM4SF1 TMEM47 TOX3 TRIM22 TRIM24 TSPAN8 TTR TUBA4A TXNDC9 UBE2C UGT2B15 UGT2B17 UGT2B28 USP9Y VAMP8 VPS35 ZBTB20 ZG16 ZNF124 ZNF217

Down-regulated or lower (245):
ABCC3, ACADVL, ACSL1, ACTN1, AGR2, AICDA, AKAP9, AKR7A2, ALAS2, ALG6, ALOX15B, ALOX5AP, AMIGO2, AMOTL2, ANGPTL4, ANXA3, APLP2, APMAP, APOBEC3B, APOD, ASNS, ATP6V1D, AUTS2, AZGP1, BANK1,
BCAM, BCL2L1, BCL7A, BEX1, BIK, BMP4, C1QA, CA11, CADM1, CANT1, CAP2, CASD1, CCL5, CCN1, CCN3, CCNG2, CCR7, CD19, CD22, CD247, CD3D, CD3E, CD44, CD74, CD8A,
CD9, CDC20, CDK19, CDKN2C, CHD7, CHI3L1, CIAO3, CLDN3, CLDN4, CLIC3, CLIP2, CNPY3, COL16A1, CRABP2, CRYBG1, CSRP2, CST7, CXCL13, DDR1, DGCR2, DMPK, DNM1L, DVL1, E2F5, EFNB2,
EGR1, ELN, EMP1, EMX2, ENC1, ESR1, ETHE1, EXT1, F13A1, FAM3C, FBN2, FEZ1, FSTL1, FZD2, GALNT10, GALNT12, GALNT7, GDF15, GNLY, GPRC5A, GZMA, GZMH, GZMK, HACD1, HACD2,
HBD, HDDC2, HLA-DPB1, HMG20B, HOOK2, HPS4, IER2, IGFBP2, IGFBP6, IL21R, IL2RB, IL32, ITGA5, ITGB1, ITGB2, ITK, JADE3, JMJD6, JUNB, KANK2, KCNN4, KHNYN, KIF5B, KLK11, KLK2,
KLK3, KLK6, KRT19, LAMB2, LCK, LEF1, LGALS8, LGR5, LIMA1, LOXL2, LPAR2, LRIG1, LTF, MAGEA4, MAGED1, MAPK1, MCOLN1, MEIS2, MGP, MICAL2, MMP2, MMP7, MMP9, MOXD1, MRPS16,
MXRA7, MYBL1, MYLK, NBAS, NFATC3, NKG7, NKX3-1, NOTCH2, NPC1, NPR3, NPY, NRIP1, NVL, OSBPL10, P3H2, PACSIN2, PACSIN3, PALLD, PCP4, PDGFC, PEG10, PGGHG, PHLDA1, PITPNC1, PJA1,
PLCB1, POMGNT1, POSTN, POU4F1, PPP1R15A, PRF1, PRSS8, PTN, RAB15, RAD23B, RASGRP1, RELB, RETREG2, RETREG3, REXO2, RFTN1, RGS13, RHOBTB3, RHOH, RRP12, SCD, SDC4, SERTAD2, SFRP1, SFRP4,
SGCB, SIDT2, SIX1, SLC16A1, SLC1A1, SLC1A3, SLC35E1, SLC38A10, SLC39A6, SLC6A8, SLC7A1, SMC1A, SOD2, SPOCK1, SRPX, SRRM2, STC2, STK39, SULT2B1, TAGLN, TARBP1, TCF7, TCL1A, TENM3, TENT4A,
TGFB1I1, TIMP3, TLN1, TMEM158, TNS3, TPBG, TPM2, TRIB2, TRIB3, TRIO, TSPAN13, UBA1, UXS1, VEGFA, WDR45, WIF1, YME1L1, ZHX2, ZNF185, ZSWIM8

Set: Mazindol
